LJP008 A375 24H-I-BET-0.37
Homo sapiens, Enrichr library LINCS L1000 Chem Pert

Set type: genes differentially expressed after treatment with a drug or compound
Resource: https://clue.io/

Up-regulated or higher (65):
KRCC1, H2BC12, TTN, TXNRD1, SH3BGR, TNC, MATN2, CALM1, SLC1A4, APOE, PLAGL1, ALDOA, JAK1, THBS4, COMP, SCNN1A, AK1, SPON1, SRPX, SLC12A2, UBXN4, UCHL1, SST, SCGB1A1, TFF1,
AGL, EPHX1, TFF3, SERPINE2, TNFRSF10B, COL14A1, NPC2, WASHC4, GAB2, RRAD, LGMN, LGALS3, KLK6, PTPRD, PKM, AKR1B10, TGFBR2, CCND2, ITM2A, MLXIP, SELENOP, G6PD, LRRC17, ALDH2, ANKRD10,
MEF2C, AKR1C2, PCDH9, SKIC8, ACBD3, PTGDS, S100A11, PTN, BPHL, ZBTB18, MAMLD1, AKR1C1, YBX3, GSN, RAP2A

Down-regulated or lower (77):
AQP3, STC2, COL3A1, CLEC2B, FXYD3, IGKV4-1, IGKV1-5, MOK, FKBP11, SPINK1, RAB25, CRELD2, PLBD1, RCN1, CD1E, SLC11A2, FN1, BST2, CD36, GJA1, ANGPT1, PSMB8, FSD1, BEX1, NMNAT2,
SLC16A1, SLC39A14, KLF11, SLC5A6, RRP12, BEX4, HOXC6, SEZ6L2, MAFF, SPR, SERPINB2, CSTA, DKK1, SALL2, MAOA, XIST, RND3, PIP, FGG, UTP14A, JADE2, GRWD1, KLF9, CBS, MAGEA3,
FHL1, CRIM1, NEFM, PYCR1, POLE2, CA12, ADGRG6, CST1, PARP2, IGL, TPM1, HPGD, MTCL1, C1orf115, CHGB, EFEMP1, ELOVL6, IGKC, ICAM2, SDC1, DPYD, MAPK13, IFITM1, LY6E, CRISP3,
DAXX, ADM
